Gene set: Gefitinib_NCI-H2347
Species: Homo sapiens
Database: Harmonizome dataset Tahoe Therapeutics Tahoe 100M Perturbation Atlas
Description: Gefitinib perturbation in NCI-H2347 cell line (Tahoe Therapeutics)
Set type: drug perturbation
Association: gene-drug perturbation associations by differential expression of gene following drug perturbation
Measurement: gene expression by RNA-seq

Increased expression (100):
- FN1 (fibronectin 1)
- PABPC1 (poly(A) binding protein cytoplasmic 1)
- FTL (ferritin light chain)
- PTMA (prothymosin alpha)
- GAPDH (glyceraldehyde-3-phosphate dehydrogenase)
- LDHA (lactate dehydrogenase A)
- HSP90B1 (heat shock protein 90 beta family member 1)
- HSP90AB1 (heat shock protein 90 alpha family class B member 1)
- ALCAM (activated leukocyte cell adhesion molecule)
- POTEF (POTE ankyrin domain family member F)
- NPM1 (nucleophosmin 1)
- ITGA2 (integrin subunit alpha 2)
- ANXA2 (annexin A2)
- ASPH (aspartate beta-hydroxylase)
- CALM2 (calmodulin 2)
- HSP90AA1 (heat shock protein 90 alpha family class A member 1)
- UBC (ubiquitin C)
- S100A6 (S100 calcium binding protein A6)
- LMO7 (LIM domain 7)
- APLP2 (amyloid beta precursor like protein 2)
- EEF2 (eukaryotic translation elongation factor 2)
- ZFP36L1 (ZFP36 like 1 zinc finger CCCH-type)
- MYO6 (myosin VI)
- TM4SF1 (transmembrane 4 L six family member 1)
- CALR (calreticulin)
- EIF4G2 (eukaryotic translation initiation factor 4 gamma 2)
- ATP1B1 (ATPase Na+/K+ transporting subunit beta 1)
- HNRNPDL (heterogeneous nuclear ribonucleoprotein D like)
- ADAM9 (ADAM metallopeptidase domain 9)
- SLC38A1 (solute carrier family 38 member 1)
- MYH9 (myosin heavy chain 9)
- ACTG1 (actin gamma 1)
- CTSB (cathepsin B)
- VEGFA (vascular endothelial growth factor A)
- NUCKS1 (nuclear casein kinase and cyclin dependent kinase substrate 1)
- SDC4 (syndecan 4)
- EZR (ezrin)
- SQSTM1 (sequestosome 1)
- EIF1 (eukaryotic translation initiation factor 1)
- CTNNB1 (catenin beta 1)
- IGFBP3 (insulin like growth factor binding protein 3)
- TOP2A (DNA topoisomerase II alpha)
- MSN (moesin)
- AKAP13 (A-kinase anchoring protein 13)
- RPS3 (ribosomal protein S3)
- HNRNPA1 (heterogeneous nuclear ribonucleoprotein A1)
- ENO1 (enolase 1)
- DSTN (destrin, actin depolymerizing factor)
- RPL8 (ribosomal protein L8)
- DSPP (dentin sialophosphoprotein)
- PRRC2C (proline rich coiled-coil 2C)
- F11R (F11 receptor)
- MBNL1 (muscleblind like splicing regulator 1)
- HNRNPU (heterogeneous nuclear ribonucleoprotein U)
- TMBIM6 (transmembrane BAX inhibitor motif containing 6)
- CD47 (CD47 molecule)
- GPBP1 (GC-rich promoter binding protein 1)
- TXNIP (thioredoxin interacting protein)
- BZW1 (basic leucine zipper and W2 domains 1)
- CCNL1 (cyclin L1)
- HNRNPH1 (heterogeneous nuclear ribonucleoprotein H1)
- HNRNPA2B1 (heterogeneous nuclear ribonucleoprotein A2/B1)
- HNRNPC (heterogeneous nuclear ribonucleoprotein C)
- BRD2 (bromodomain containing 2)
- PPP1R15A (protein phosphatase 1 regulatory subunit 15A)
- G3BP2 (G3BP stress granule assembly factor 2)
- BNIP3L (BCL2 interacting protein 3 like)
- RNF145 (ring finger protein 145)
- ERO1A (endoplasmic reticulum oxidoreductase 1 alpha)
- TMSB4X (thymosin beta 4 X-linked)
- TMF1 (TATA element modulatory factor 1)
- P4HA1 (prolyl 4-hydroxylase subunit alpha 1)
- ARRDC3 (arrestin domain containing 3)
- HSPA8 (heat shock protein family A (Hsp70) member 8)
- CD2AP (CD2 associated protein)
- LAMC2 (laminin subunit gamma 2)
- FTH1 (ferritin heavy chain 1)
- KRT18 (keratin 18)
- EPCAM (epithelial cell adhesion molecule)
- ELF3 (E74 like ETS transcription factor 3)
- COPA (coat protein complex I subunit alpha)
- SETD5 (SET domain containing 5)
- DSCAM (DS cell adhesion molecule)
- PGK1 (phosphoglycerate kinase 1)
- CALU (calumenin)
- RAB11FIP1 (RAB11 family interacting protein 1)
- RSRC2 (arginine and serine rich coiled-coil 2)
- HMGB2 (high mobility group box 2)
- TMED2 (transmembrane p24 trafficking protein 2)
- G0S2 (G0/G1 switch 2)
- DCBLD2 (discoidin, CUB and LCCL domain containing 2)
- SH3KBP1 (SH3 domain containing kinase binding protein 1)
- UBR5 (ubiquitin protein ligase E3 component n-recognin 5)
- RACK1 (receptor for activated C kinase 1)
- TPM3 (tropomyosin 3)
- KRT7 (keratin 7)
- GOLGA4 (golgin A4)
- BHLHE40 (basic helix-loop-helix family member e40)
- TMEM263 (transmembrane protein 263)
- DSG2 (desmoglein 2)

Decreased expression (100):
- HSPA5 (heat shock protein family A (Hsp70) member 5)
- RPL35A (ribosomal protein L35a)
- MDM2 (MDM2 proto-oncogene)
- WSB1 (WD repeat and SOCS box containing 1)
- FBXO34 (F-box protein 34)
- OSBPL3 (oxysterol binding protein like 3)
- RPL9 (ribosomal protein L9)
- DTNA (dystrobrevin alpha)
- ERRFI1 (ERBB receptor feedback inhibitor 1)
- SLC5A3 (solute carrier family 5 member 3)
- F3 (coagulation factor III, tissue factor)
- RAD51B (RAD51 paralog B)
- FAM3C (FAM3 metabolism regulating signaling molecule C)
- LOC112694756 (uncharaterized LOC112694756)
- JARID2 (jumonji and AT-rich interaction domain containing 2)
- VCL (vinculin)
- NAV2 (neuron navigator 2)
- SEMA4B (semaphorin 4B)
- KIAA1217 (KIAA1217)
- FHIT (fragile histidine triad diadenosine triphosphatase)
- CDCP1 (CUB domain containing protein 1)
- NDRG1 (N-myc downstream regulated 1)
- GRB10 (growth factor receptor bound protein 10)
- RPL30 (ribosomal protein L30)
- RNF19A (ring finger protein 19A, RBR E3 ubiquitin protein ligase)
- AHNAK (AHNAK nucleoprotein)
- SNRK (SNF related kinase)
- NUMB (NUMB endocytic adaptor protein)
- HIF1A (hypoxia inducible factor 1 subunit alpha)
- FLNA (filamin A)
- CAB39 (calcium binding protein 39)
- PALLD (palladin, cytoskeletal associated protein)
- METTL15 (methyltransferase 15, mitochondrial 12S rRNA N4-cytidine)
- TMEM51 (transmembrane protein 51)
- IMMP2L (inner mitochondrial membrane peptidase subunit 2)
- DENND2C (DENN domain containing 2C)
- SYT1 (synaptotagmin 1)
- IFIH1 (interferon induced with helicase C domain 1)
- LOXL2 (lysyl oxidase like 2)
- EFNA5 (ephrin A5)
- SMAD3 (SMAD family member 3)
- RPS24 (ribosomal protein S24)
- TENT4A (terminal nucleotidyltransferase 4A)
- PML (PML nuclear body scaffold)
- KLF7 (KLF transcription factor 7)
- AFF4 (ALF transcription elongation factor 4)
- FBXO33 (F-box protein 33)
- ABCA1 (ATP binding cassette subfamily A member 1)
- PAG1 (phosphoprotein membrane anchor with glycosphingolipid microdomains 1)
- IREB2 (iron responsive element binding protein 2)
- RIGI (RNA sensor RIG-I)
- AP3B1 (adaptor related protein complex 3 subunit beta 1)
- KCMF1 (potassium channel modulatory factor 1)
- ZFR (zinc finger RNA binding protein)
- RFFL (ring finger and FYVE like domain containing E3 ubiquitin protein ligase)
- DLG1 (discs large MAGUK scaffold protein 1)
- DCAF6 (DDB1 and CUL4 associated factor 6)
- COL1A1 (collagen type I alpha 1 chain)
- TUBB4B (tubulin beta 4B class IVb)
- FBXO32 (F-box protein 32)
- COL6A2 (collagen type VI alpha 2 chain)
- NDFIP1 (Nedd4 family interacting protein 1)
- NRIP1 (nuclear receptor interacting protein 1)
- BRWD3 (bromodomain and WD repeat domain containing 3)
- TOP6BL (TOP6B like initiator of meiotic double strand breaks)
- GNAI2 (G protein subunit alpha i2)
- ZNF267 (zinc finger protein 267)
- SEMA3A (semaphorin 3A)
- TMEM165 (transmembrane protein 165)
- DDX60 (DExD/H-box helicase 60)
- JUP (junction plakoglobin)
- ZC3H15 (zinc finger CCCH-type containing 15)
- RPL27 (ribosomal protein L27)
- KDM7A (lysine demethylase 7A)
- PELI1 (pellino E3 ubiquitin protein ligase 1)
- HPCAL1 (hippocalcin like 1)
- PRMT2 (protein arginine methyltransferase 2)
- ZFAND6 (zinc finger AN1-type containing 6)
- RARS1 (arginyl-tRNA synthetase 1)
- ZNF592 (zinc finger protein 592)
- PMP22 (peripheral myelin protein 22)
- SLC25A29 (solute carrier family 25 member 29)
- CYTH1 (cytohesin 1)
- PCNP (PEST proteolytic signal containing nuclear protein)
- NT5C2 (5'-nucleotidase, cytosolic II)
- LRMDA (leucine rich melanocyte differentiation associated)
- PAN3 (poly(A) specific ribonuclease subunit PAN3)
- TFDP2 (transcription factor Dp-2)
- GPR180 (G protein-coupled receptor 180)
- ZNF33A (zinc finger protein 33A)
- TUBB6 (tubulin beta 6 class V)
- ZNFX1 (zinc finger NFX1-type containing 1)
- VPS54 (VPS54 subunit of GARP complex)
- STAT3 (signal transducer and activator of transcription 3)
- MDM4 (MDM4 regulator of p53)
- TPTEP2-CSNK1E (TPTEP2-CSNK1E readthrough)
- ZNF251 (zinc finger protein 251)
- HELZ2 (helicase with zinc finger 2)
- GPC6 (glypican 6)
- ELF2 (E74 like ETS transcription factor 2)
